# PSG11

Organism: Homo sapiens
Source: Enrichr library LINCS L1000 CRISPR KO Consensus Sigs
Set type: genes differentially expressed after knockdown, knockout, mutation or overexpression of the named gene
Resource: https://maayanlab.cloud/sigcom-lincs/#/Download

Up-regulated or higher (246):
ABLIM1, ACADM, ACSBG1, ADAT1, ADCY2, AGPAT1, AGT, AK5, AKIRIN1, ALOX5AP, ANOS1, ANXA6, APOD, AQP3, ARG1, ARHGEF9, ASCL1, ATP1B2, BAALC, BASP1, BBOF1, BBOX1, BEX3, BPHL, BPIFA1,
CAST, CBS, CCN2, CD36, CD37, CD44, CDH2, CDSN, CEMIP, CHAC1, CHI3L1, CHI3L2, CHL1, CKB, CLDN10, CLDN8, COL3A1, CRABP1, CRABP2, CTSD, CX3CR1, CXCL8, CXCR4, CYP51A1, CYTL1,
DAXX, DCT, DCUN1D4, DDX21, DDX3Y, DIPK1A, DIRAS3, DKK1, DLK1, DNAJC12, DOK5, DPYSL3, DUSP2, DZANK1, ECM1, EIF1AY, EVI5, FABP7, FAR2, FCGBP, FCMR, FJX1, FLG, FLT3, FMO4,
FOS, FST, GABRP, GAL, GAPDH, GAS1, GFAP, GJA1, GNAI1, GNAS, GPM6A, GPM6B, GRAMD1C, HACD1, HBD, HDAC9, HEY1, HLA-B, HOPX, HPGDS, HS2ST1, HS3ST2, HTRA1, IFI6, IFITM3,
IFNAR1, IL20RA, KDM5D, KDSR, KIF3B, KLF6, KPNA6, KRT1, KRT10, KRT14, KRT2, KRT23, KRT5, LAPTM5, LEFTY1, LGI1, LPL, LRRC8D, LTF, LYRM4, MAOB, MAP7, MARCKS, MBOAT2, MEF2C,
MEIS1, MFAP3L, MLC1, MLF1, MT1F, MT1H, MT1HL1, MT1X, MT2A, MT3, NCALD, NCAN, NDRG2, NEBL, NEFM, NOX1, NPR3, NRIP3, NSG1, NXPE4, OGFOD1, OXA1L, OXTR, PABPC4, PADI2,
PAPSS2, PCSK1, PCYOX1L, PDE4B, PDLIM2, PECR, PEG10, PEX7, PID1, PLIN3, PLPPR4, PMP2, POPDC3, PPBP, PPP2R2B, PRG2, PRKCQ, PRKD3, PROM1, PRUNE2, PSD3, PTPRZ1, PTX3, PUF60, PXDN,
RABL3, RAI14, RBP1, RCAN1, RELB, RELN, RFTN1, RGCC, RGS1, RGS16, RGS4, RND3, RPP40, RPS4Y1, RUBCNL, S100A7, S100A8, SATB2, SCG2, SCGB2A1, SCRG1, SEMA5A, SERPINB5, SERPINE2, SERPINF1,
SGCE, SGK1, SH3BGR, SIRT3, SLC15A2, SLC17A5, SLC2A3, SLC39A14, SLITRK5, SMYD3, SNCA, SORBS3, SOSTDC1, SOX10, SOX9, SPAG16, SPINK2, SPRED2, SPRY4, SRPX, STAC, SV2A, TAGLN3, TCF7, TGFBR3,
THBS2, TIMM22, TIMP4, TMEM158, TNFAIP3, TOX, TRIM29, TRPS1, TUBA1A, TUBB2A, TUBB2B, TUBB4B, TYRP1, UBE2L6, UGT2B28, VSNL1, WDR7, WFDC1, XPO7, XYLT1, ZIC1

Down-regulated or lower (246):
ACP5, ADAM10, ADIRF, ADNP, AFF1, AGR2, AIM2, AKAP12, AKAP8, AKR1B10, AKR1C3, ALDH1A1, ALDH3A1, AMDHD2, ANXA4, APOBEC3G, ARGLU1, ARNT2, ARPP19, ATP5MF, BAG2, BIRC3, BST2, C1QA, C1QB,
CASP10, CAV1, CAV2, CCDC88C, CCL8, CCNB1, CCR2, CD1D, CD38, CD40, CD46, CD86, CDK18, CDK5RAP3, CEACAM6, CES1, CFD, CHN1, CHRDL1, CKS2, CLEC10A, CLEC2B, CNOT4, CNPY2, COL14A1,
COL15A1, CRISPLD2, CST3, CTSH, CUX1, CXCL10, CXCL11, CXCL13, CXCL9, DAPK1, DHRS2, DMBT1, DPYD, DUSP5, EIF4G1, ENPP2, ENTPD1, EPCAM, ERAP2, F13A1, FABP6, FADD, FAM3C, FBLN1, FBXL5,
FCGR2A, FGF13, FGL2, FIS1, FKBP11, FLT1, FUT8, FXYD3, FZD5, GAB2, GALNT3, GALNT7, GATA2, GCH1, GCNT1, GIMAP4, GIMAP6, GNA11, GPNMB, GPRC5A, GPX3, GRK5, GZMA, GZMB, HIC2,
HK2, HOXC6, HP, HSPA6, HSPB8, HSPG2, ID1, IDO1, IFI16, IFI30, IGF2BP3, IGHMBP2, IMPDH1, ITIH5, ITPR3, JCHAIN, JPT2, KDM6A, KLK2, KRT13, KRT18, KRT19, KRT7, LGALS2, LOXL1,
LPAR6, LPCAT1, LUC7L3, LY96, MAFB, MAGEA1, MAGEA12, MAGEA3, MAGEA4, MAGEA6, MDFIC, MDK, MECOM, MET, MFAP4, MGP, MNDA, MS4A6A, MSANTD2, MUC6, MYH11, MYLIP, MYLK, MYO5C, MYRF,
NELL2, NFE2L3, NPTN, NRP1, NTS, ODC1, OLFM4, OSR2, PAK1, PALLD, PBK, PCSK5, PDE10A, PELO, PFDN4, PFKL, PGC, PGF, PIR, PLA1A, PLAAT3, PLAAT4, PLCB1, PLN, PNISR,
POU2AF1, PRDX2, PRKCB, PRR15L, PTGIS, PTP4A3, RAB2A, RAB38, RACGAP1, RAMP1, RASA4, RBM47, REG1A, REG3A, RESF1, RGS5, RIN2, RNASE1, RNF6, RPS6KA5, RRS1, S100P, SEMA6A, SERINC5, SERPINA1,
SFRP1, SIDT2, SLAMF7, SLC16A5, SLC7A7, SLIT2, SMAD6, SMAD7, SMARCC2, SMC1A, SOCS1, SOX17, SPANXC, SPINK1, SPINT2, SSX1, ST3GAL5, STX3, SULT1C2, SYT1, TAX1BP3, TBC1D9, TBL1X, TBX3, TCF12,
TENT5C, TFF1, TFF3, TGM2, TJP2, TKTL1, TMEM176B, TMEM70, TNFAIP2, TNFSF10, TOX3, TPD52, TPSAB1, TPTE, TSPAN13, TSPAN8, USP7, VAMP5, VWF, XCL1, ZBTB18
